Gene set: CPC013 NPC 24H-BRD-K63068307-10.0
Species: Homo sapiens
Database: Enrichr library LINCS L1000 Chem Pert
Set type: genes differentially expressed after treatment with a drug or compound
Resource: https://clue.io/

Up-regulated or higher (82):
IFT122 NFKBIB TDRD3 ASCL2 ING1 UBR7 CSK COPZ1 PPP1R14B SPICE1 ARHGAP19 DNMT1 TJAP1 COMMD8 REEP4 PRPF4 ZWILCH SERPINB13 RREB1 SIGLEC8 HUS1 NEU2 KCND3 PIP NCK1
RPA1 ICOS PKLR IREB2 IL16 PIN1P1 INF2 CTSE KLHL9 PPP1CA TGFBR2 VEGFA KLF9 NRXN2 FAM234B ALG12 DHDDS HMOX1 COL4A6 DDX31 PTMA FERMT2 BTF3P11 ZWINT DTX2
PPFIBP1 NOC2L SYNRG PRKX MLEC METTL4 MPZL1 IL22RA1 SRCAP ADRA1A SFRP1 SCYL3 NTRK2 KATNA1 TM4SF1 KCTD14 CCL17 ADAP1 PHKA1 ARHGAP22 TCP11L1 IGHM CTTN NPEPL1 NQO2
LOC100170939 ZKSCAN5 XK FAM50A ITSN1 RPAP1 ARHGAP28

Down-regulated or lower (43):
- ADCK2 (aarF domain containing kinase 2)
- ADCY2 (adenylate cyclase 2)
- ADRA1A (adrenoceptor alpha 1A)
- AKR1B1 (aldo-keto reductase family 1 member B)
- APBB2 (amyloid beta precursor protein binding family B member 2)
- ARHGAP35 (Rho GTPase activating protein 35)
- BCAT1 (branched chain amino acid transaminase 1)
- BCL7A (BAF chromatin remodeling complex subunit BCL7A)
- BCLAF1 (BCL2 associated transcription factor 1)
- BCR (BCR activator of RhoGEF and GTPase)
- C6orf62 (chromosome 6 open reading frame 62)
- CALM1 (calmodulin 1)
- CD27 (CD27 molecule)
- CDHR1 (cadherin related family member 1)
- CELSR3 (cadherin EGF LAG seven-pass G-type receptor 3)
- CEP83 (centrosomal protein 83)
- CHI3L1 (chitinase 3 like 1)
- CIB2 (calcium and integrin binding family member 2)
- COPZ2 (coat protein complex I subunit zeta 2)
- CPSF6 (cleavage and polyadenylation specific factor 6)
- DNAJC9 (DnaJ heat shock protein family (Hsp40) member C9)
- FAM149B1 (family with sequence similarity 149 member B1)
- FOXO3 (forkhead box O3)
- GP2 (glycoprotein 2)
- GPRASP3 (G protein-coupled receptor associated sorting protein family member 3)
- H2AC11 (H2A clustered histone 11)
- NPR2 (natriuretic peptide receptor 2)
- NRG1 (neuregulin 1)
- PAFAH1B3 (platelet activating factor acetylhydrolase 1b catalytic subunit 3)
- PRKCD (protein kinase C delta)
- REX1BD (required for excision 1-B domain containing)
- RRP8 (ribosomal RNA processing 8)
- SMC4 (structural maintenance of chromosomes 4)
- TGFBR2 (transforming growth factor beta receptor 2)
- TPM1 (tropomyosin 1)
- URI1 (URI1 prefoldin like chaperone)
- ZNF839 (zinc finger protein 839)
- ZNF862 (zinc finger protein 862)
- ZNHIT2 (zinc finger HIT-type containing 2)
- ZSCAN12 (zinc finger and SCAN domain containing 12)
- ZSCAN16 (zinc finger and SCAN domain containing 16)
- ZYX (zyxin)
- ZZEF1 (zinc finger ZZ-type and EF-hand domain containing 1)
